Organism: Homo sapiens
Source: Harmonizome dataset LINCS L1000 CMAP CRISPR Knockout Consensus Signatures
Set type: gene perturbation
Association: gene-gene associations by differential expression of gene A following perturbation of gene B
Measurement: gene expression by L1000 assay

Increased expression (250):
LGALS13 FABP7 COG7 PTPRZ1 MYBPC1 IKBKE TRIB2 PDE4B SLC5A6 OLFM1 TSPAN7 TNFAIP6 ARID4A NES GAS1 COPS7A GPM6B TYRP1 CNN3 RTN2 PROM1 NELL2 LITAF PXMP2 PRDX2
LAGE3 CXCL8 DAXX XPO7 IFI44L CD36 NRN1 PADI2 HERPUD1 SELL AP1S2 CEP15 TMEM100 APOBEC3B LSM5 GAP43 CLDN8 DDX11 ATRAID EGR3 HEY1 PSMD10 TMEM38B S100B PDLIM3
CGRRF1 SNAP25 RXYLT1 SERPINA3 ISG15 DMD TRMT2B ADO RFC5 PSPH EEF1A2 LCP1 CHN1 TOX3 TMX1 IFIT1 BEX3 EIF4E GPA33 JCHAIN TMOD1 CHN2 PKIA PHB2 SLAMF7
LPAR6 CDC42 MEN1 TMED2 PLAT SNX10 THBS1 NDUFAB1 HNMT KRT10 CRABP1 PYROXD1 PAK1IP1 MAB21L2 BMP4 LGALS3BP MS4A12 DUSP2 DLK1 CSPG5 CHI3L2 GYPC EPS8 MRS2 TNC
ADAT1 TMEM255A CDKN1B PAQR3 DNAJC12 GGH LRIF1 FABP5 LOX IFIT5 CRIP2 SSPN ARMCX3 DCTPP1 UQCRC2 PI3 PIPOX EGR2 NECAP1 MARCKS SKIC8 CEMIP IL7R EDEM3 MARCHF3
C6orf62 B3GALNT1 TMEM158 PEG10 ADRA2A MAD2L1 DAZAP2 XPOT TAF9B NAAA MCUR1 SEC23A ITM2A MAGT1 MIS12 ZBTB18 JAKMIP2 NXT2 C8orf33 STK17A KLRB1 NREP CCNA2 GSTT1 ABCG2
GDE1 NID1 ARMCX6 ZNF652 SDHAF3 SGCG NQO2 NELL1 NDUFB5 RPP40 ATP6V1B2 ERAP2 PLSCR3 PRMT1 CD96 PDGFRL RPA3 NLGN4X ACTG2 CNIH1 TRMT5 PRPS2 SLC35A3 SDC2 CREB3L1
FGF13 IFIT3 PEX12 ZNF140 AKR7A2 FZD6 CX3CR1 IFI44 NUSAP1 MIA ARPC5 SUMO3 PEX2 DNAJB4 HSPA13 ELP5 STMN2 TSNAX ERI2 EDNRB RBBP4 RNPS1 MAP2K6 RELN FABP1
ARL6IP1 HLA-G TMT1A CARMIL1 CXCL12 SET IER2 ADH1B DNAJC7 SLC22A4 CNOT8 RPL36 COPS4 RGS1 PBK AP1AR TMED7 GEMIN2 ARHGAP15 ZNF200 UQCR10 CSRP3 C1QTNF3 RAD51AP1 KANSL2
AZI2 RNF144A CSGALNACT1 GNA11 WSB2 ACTN2 GATC DNAJC22 GCH1 TRIM36 SUB1 TXNDC9 S100A7 C1orf174 SH2B3 CLGN SLC25A37 SALL2 SCNN1B PLP1 RMI1 CETN2 RLIG1 GABARAPL2 CARHSP1

Decreased expression (248):
MAP7, PERP, TACSTD2, CA12, KRT14, BLNK, TPSAB1, ECM1, PLAAT3, FBN2, GSTP1, MET, STXBP2, CEACAM6, CTSZ, PNN, ZDHHC11, SERPINB2, SLC38A1, DSP, EPS8L2, HSPB1, RRBP1, DACH1, CD9,
PDGFC, IGFBP6, AUTS2, KLK11, AREG, GAB2, AGR2, DOCK9, TSPAN4, EIF6, RIPK4, TBL1X, TLN1, STC2, GPNMB, PFKFB3, TPD52L1, PCDH9, S100A11, CDA, AQP3, KLK10, C1QB, KANK1, ZNF185,
CCN2, ZBED2, ALDH2, TCIRG1, NOTCH2, MGLL, LCN2, AMIGO2, NEAT1, SPRR1B, AEBP1, SGK1, SQSTM1, TRIM29, BAZ2A, KRT6A, ID1, MYO6, REXO2, SLPI, HOPX, IPO13, SF3B2, ALDH1A1, SLCO4A1,
NDRG1, SH3BP4, RRS1, RHCG, GRHPR, PXDC1, CTSV, GPRC5A, PSMF1, ESR1, MBL2, ADIRF, VWF, USP47, EZR, EMP1, COBLL1, SLC31A2, AHNAK2, C1QA, NEBL, ZSWIM8, GNAS, CST1, WWC1,
H1-2, ROCK1, CD163, FN1, SERPING1, CTPS1, WLS, PHACTR2, MPRIP, TULP4, MAP7D1, SPRR3, MVP, CLTB, AMOTL2, SPRR2B, MAOA, CLIC3, IGF2R, SPRR1A, FSTL3, NPEPL1, BGN, S100A8, CD14,
CYP4B1, NPC1, COL1A1, ANGPTL4, HOXB2, FAM107A, NPC2, S100A12, PTGDS, CSK, TACC2, CD37, H2BC12, S100A2, HOXB6, KCNJ15, BCL7A, KRT18, ITSN2, DYNLL1, CRISP3, CRNN, SLC7A1, ESPL1, TXLNA,
RFTN1, MELK, TCF4, RAB25, KLF5, BASP1, TGM2, EXPH5, QPCT, WSB1, LTBP2, EPHA2, KIF5B, TPPP, S100A9, KRT16, SERPINA1, UPK1B, TNK2, FNDC3B, POLR2D, KRT13, RHOD, SIK3, SCD,
PGGHG, TMEM176B, ACSL1, OSBPL10, FTH1, CHD7, HSPA1A, MYOF, GRB14, VSIG4, GJA1, SMAD7, TIMP1, PSMD2, SART1, RND3, SPAG7, KRT6B, CDR2L, WWC3, CLTA, SERPINB5, PRKCSH, ITGA6, TRIP6,
CRP, HSD17B4, ATP1B3, PIAS3, MAST4, NNMT, EMX2, HLA-DMB, POLR2L, TMBIM1, TM4SF1, PPFIA1, MAN2A1, NDUFV1, ACADVL, GAS6, CDH1, KRT7, CPSF1, SLC3A1, ANKRD11, RGCC, TRIM28, TBC1D16, TNS3,
MAP2K1, ARAP1, SULT1C2, MED13, PLTP, PON3, TEX10, PPP1R14B, PFKP, TJP2, RBM10, NISCH, ITGB4, CRIP1, FYN, SLC4A2, MBD2, ITGA5, MINK1, FILIP1L, TGFB1, TMPRSS11E, COL16A1

Set: GZMK
granzyme K (granzyme 3; tryptase II). This gene product is a member of a group of related serine proteases from the cytoplasmic granules of cytotoxic lymphocytes. Cytolytic T lymphocytes (CTL) and natural killer (NK) cells share the remarkable ability to recognize, bind, and lyse specific target cells. They are thought to protect their host by lysing cells bearing on their surface 'nonself' antigens, usually peptides or proteins resulting from infection by intracellular pathogens. The protein described here lacks consensus sequences for N-glycosylation present in other granzymes. [provided by RefSeq, Jul 2008] (NCBI Entrez Gene Database, 3003)
Link: https://ncbi.nlm.nih.gov/gene/3003
